# Blood Vesicle Pancreatitis Cp GSE133684 1

Organism: Homo sapiens
Source: Enrichr library RNAseq Automatic GEO Signatures Human
Set type: genes differentially expressed between conditions of a GEO RNA-seq study

Up-regulated or higher (250):
SLC6A17, IFIT1B, RASGRP1, DYRK2, AAK1, VAMP2, SCIMP, DLGAP3, PCMTD2, IFI30, GRINA, SEZ6, IRF8, CSF1R, SMAP2, RP11-693N9.2, MBNL3, LTB, SETD1B, RNF44, KLHL36, CD37, ZNF519, IL7R, POLR2A,
RP1-130L23.1, BMP4, IGHM, ITGA4, BNIP3L, FAM169BP, TBCEL, SPOCK2, BMF, BAZ2A, CD22, EMX2, HBB, SSR2, EGR3, SOX6, TCP11L2, CTSS, POU2F2, FOXI2, CD48, STK17B, LSAMP, PPP1R16B, ARL4A,
LAPTM5, IGF2R, MICAL3, MACC1, NOTCH2, ADRA1A, FBXO7, SZT2, TAGAP, OXA1L, SRCAP, EEF2, SIPA1L3, CYFIP2, PTPRZ1, NCKAP1L, DDX6, TGFBI, SORL1, CLEC2D, TXNIP, CYTH1, GGA2, DENND4B, BACH2,
SEC16A, TBX5, SMAD3, AKAP11, RCSD1, MEF2D, KDELR1, SP8, PER1, CYTIP, OSBPL10, HMGB1P17, CAMK4, FAM167A, NSUN3, TNFRSF13B, ATXN2L, NAV3, SLC12A5, WDFY4, SLC38A5, CD52, SKIDA1, RP11-12A20.7, MAP3K1,
CD74, KMT2D, PAX5, IL16, KRT15, PLEC, CIITA, SLC4A5, MARF1, BLK, GPR173, HBA2, POU2AF1, ZBTB20, TNFRSF13C, HLA-DPB1, SESN3, TRANK1, MIDEAS, ARL10, LBH, EEIG1, NDP, WDFY2, KLF13,
PLCG2, CHMP7, CD44, PLBD2, AGO2, SERTAD2, UBE2G2, DYNC1H1, SLC25A37, HBA1, STRADB, DLX6, DCAF12, PLCL1, BCL11A, PLEKHA2, FMNL1, NIBAN3, SRRM4, RHOBTB2, LEF1, AHNAK, TRAC, CAMK1D, SIK3,
ZFP36L2, IQSEC1, YOD1, FAM9A, TNRC6B, ZIC3, TMC8, PRPF8, BCL9L, EEF1A1, FCMR, GNG7, USP24, IL10RA, AL121578.7, ONECUT3, MS4A1, SON, SHISAL2A, HCFC1, CREBBP, WASHC4, ARID1A, NLRP1, PTPRC,
RALGPS2, ELK4, EYA3, FOXN3, P2RX5, CARMIL2, KLK1, WDR82, MAML2, PCSK5, OGT, RANBP10, RPL10, HLA-DRA, BCL11B, TLCD4, ATM, IKZF3, RPS6KA5, DMRTC1, REL, MLLT6, FAM117B, SLC38A1, HLA-DQB1,
CYLD, CRTC3, AP000769.1, CS, CD28, SPIB, MAP4K1, DBP, POU3F3, SEPTIN9, ZFHX3, RORA, LPXN, DOCK2, INPP5D, AC156455.2, RNF213, AKNA, ZNF91, SF3B1, IGSF9, LTBP3, FGL2, TCF21, SCN2B,
TCF7, FNBP1, CTSB, RPL21, TRBC2, HAPSTR1, DENND11, VSTM2A, TSPAN5, FOXO1, HLA-DPA1, ONECUT1, BTG1, DMRTC1B, SRRM2, GSG1L, GLRX5, IKZF1, CTC1, FOXP1, AC079753.4, AFF3, CELF4, EVI2B, HOXB13

Down-regulated or lower (250):
A1CF, AC073063.10, ACTG1, ADAMTS1, ADAMTS5, AKR1C8, ALDOA, AMBP, AMOTL1, ANGPTL3, ANO2, ANP32B, AP2M1, APOB, APOH, ARHGEF12, ARPC1B, ARPC4, ASH1L, ASPH, ATF4, ATP5PD, ATRX, AZGP1, BAZ1A,
BMS1P10, BRK1, BTBD10, BUD13P1, CALB2, CALD1, CALM1, CALM2, CALU, CAPZB, CARD16, CDC37, CDC42BPB, CDYL, CEACAM6, CEL, CEP55, CFAP20DC, CFL1, CHAF1A, CHMP3, CHMP5, CLEC11A, CPA6, CSDE1,
CTB-63M22.1, CWC27, DAP, DBN1, DEK, DHRS9, DNAJC2, DOCK1, DSCC1, DSTN, DYNC2I1, EHBP1, EIF1, EPCAM, EPS15, EXOC6B, FAM114A2, FAM177A1, FBXW7, FERMT1, FGA, FGB, FGG, FKBP3, FLOT1,
FNBP1L, FTH1, FTH1P10, FTH1P2, FTH1P8, GAPDH, GNB1, GOLGA2, GOLGB1, GOLIM4, GON4L, GPR27, GPX4, GRB10, H1-0, H2BC12, H2BC5, HDGF, HINT3, HIPK3, HMGN1, HNRNPH3, HNRNPM, HPD, HSP90AA1,
HSPA4, HSPB1, ICA1, ITPRID2, KATNAL1, KCNN2, KIF5B, KNG1, KRT18, KRT19, KRT7, KRT8, KTN1, LAD1, LARP1B, LMNA, LRRFIP2, LUC7L2, MAL2, MAN1A2, MAP1B, MAP1LC3B2, MAP7D3, MEA1, MFAP1,
MICA, MIER1, MND1, MORF4L1, MT-CO1, MT-ND1, MT-ND5, MTCO2P12, MTCO3P12, MTND4P12, MTRNR2L1, MTRNR2L10, MTRNR2L12, MTRNR2L13, MTRNR2L2, MTRNR2L3, MTRNR2L4, MTRNR2L6, MTRNR2L8, MYL12B, MYL6, NAP1L4, NKAIN2, NSRP1, NUCB2,
ORM1, PALS1, PDAP1, PHF14, PIPOX, PITPNB, PMS2P4, PNN, PPDPF, PSG2, PSME3IP1, PTCH2, PTMA, PTPN11, PTTG1IP, PYCR1, RAB6A, RAC1, RALB, RALBP1, RARS1, RBM39, RBP4, RDX, RHOA,
RHOC, RNF214, RNY4P13, ROBO1, ROCK1, RP11-1113L8.6, RP11-420K14.2, RP11-673C5.1, RP3-423B22.5, RPL12P38, RPL13AP20, RPL23AP2, RSRC1, S100A9, SCAND3, SDC1, SDCCAG8, SERF2, SERPINA3, SET, SETD3, SH3PXD2A, SIAE, SKA2, SLK,
SLTM, SMARCA5, SMS, SQSTM1, ST13P6, STAC, STK39, STRAP, TAGLN2P1, TALDO1, TBC1D1, TCEAL4, TCEAL9, THOC7, TLK2, TM4SF1, TMA7, TMC1, TMSB15A, TMSB4XP1, TMSB4XP4, TMSB4XP8, TPM3, TPM4, TRBV7-4,
TTC1, TUBA1B, TUBB3, TUBB4B, TXN, UBAP2, UBC, UBE2J1, UBE2Q1, UBE2Q2, UBXN4, UGP2, UNC13B, UQCRH, USP48, VAMP3, VAPB, VTI1B, VWA1, YES1, YWHAE, YY1AP1, ZC3H11B, ZMAT2, ZNF730

Study: GSE133684
